Organism: Homo sapiens
Source: Harmonizome dataset LINCS L1000 CMAP Signatures of Differentially Expressed Genes for Small Molecules
Set type: small molecule perturbation
Association: gene-small molecule associations by differential expression of gene following small molecule perturbation
Measurement: gene expression by L1000 assay

Increased expression (28):
- ADM (adrenomedullin)
- BLNK (B cell linker)
- CSGALNACT1 (chondroitin sulfate N-acetylgalactosaminyltransferase 1)
- GPX3 (glutathione peroxidase 3)
- DNAJB6 (DnaJ heat shock protein family (Hsp40) member B6)
- CP (ceruloplasmin)
- VDAC1 (voltage dependent anion channel 1)
- RTN1 (reticulon 1)
- IGF2BP3 (insulin like growth factor 2 mRNA binding protein 3)
- GDF15 (growth differentiation factor 15)
- PLIN2 (perilipin 2)
- FOSB (FosB proto-oncogene, AP-1 transcription factor subunit)
- SLC16A3 (solute carrier family 16 member 3)
- NNMT (nicotinamide N-methyltransferase)
- H2BC8 (H2B clustered histone 8)
- ALOX5AP (arachidonate 5-lipoxygenase activating protein)
- PXMP2 (peroxisomal membrane protein 2)
- CEACAM1 (CEA cell adhesion molecule 1)
- TARP (TCR gamma alternate reading frame protein)
- CCL5 (C-C motif chemokine ligand 5)
- GADD45A (growth arrest and DNA damage inducible alpha)
- YME1L1 (YME1 like 1 ATPase)
- HOXB2 (homeobox B2)
- ARG2 (arginase 2)
- SERPINE1 (serpin family E member 1)
- SLC20A1 (solute carrier family 20 member 1)
- 1060P11.3
- CRELD2 (CRELD disulfide isomerase 2)

Decreased expression (34):
ABLIM1, ACKR3, AHR, AKR1C3, ALCAM, ARHGAP32, CADM1, CLU, CST3, CTNNB1, CTSB, CYB5R2, DMD, DSP, EPHX1, FBN2, GPX2, ID4, IFI27, IGFBP4, KRT14, NPDC1, NRCAM, PBK, RBP1,
SLC1A4, SLC39A8, SOSTDC1, TCFL5, TNS3, TP53, TP63, TPD52L1, WFDC2

Set: BRD-A68739437_NPK76-II-72-1_MCF7_24_h_3.33_um
